Organism: Homo sapiens
Source: Harmonizome dataset NIBR DRUG-seq U2OS MoA Box Gene Expression Profiles
Set type: drug perturbation
Association: gene-drug perturbation associations by differential expression of gene following drug perturbation
Measurement: gene expression by RNA-seq

Increased expression (510):
LCE1C, KRT17, IMPDH2, S100A2, MRPL13, MDK, RPS19, MIMS2, RPL28, PHPT1, RPL19, PFDN5, TP53I3, RPL18, RPS5, CDPF1, MT1E, HCFC1R1, EEF1D, C19orf33, RPL15, RPLP1, RPS9, BAX, RPL13A,
RACK1, GDF15, RPS15, GPX1, RPL29, HRNR, CST3, CCN2, RPS4X, SERF2, TMEM256, KRTAP2-3, IL18, UBA52, SUGCT, STARD10, RPL8, RPS11, FDXR, RPLP2, VIM, RPL37, SLC25A3, ATP5MC2, S100A6,
RPP25L, CD44, EIF3K, FHL2, SYTL3, IER3, RPS2, PHLDA3, RHOC, ACTG1, TRIP6, ALKBH7, ZNF581, TMEM141, ATP6V1F, BCL2L1, C8orf82, GSTZ1, RPL18A, GAPDH, RPS3, BLOC1S1, RFNG, SERPINE1, LCE1E,
SDC4, RPS10, RPS18, APEX1, CCDC85B, UBXN1, RPS16, AIG1, EIF3L, UXT, CHURC1-FNTB, COMTD1, GPAA1, MT2A, MZT2A, SSR4, AURKAIP1, TMEM134, COX6B1, ITPA, LGALS7B, GABARAP, TMEM258, KISS1, NPC2,
LRP10, SAC3D1, TAF10, SMIM29, RPL27A, NNMT, ALOX5, RPL3, SSR3, TIMP1, POLR1D, CCL4, RPS24, LETMD1, DDTL, NME1-NME2, RPL9, ERGIC3, SCAND1, CLEC11A, AMIGO2, MZT2B, NUDT8, HLA-E, HDAC5,
WDR54, IFI27L2, FAU, SYTL1, NINJ1, SLC48A1, LY6E, CCDC142, TAGLN, KRT34, DGKA, NECTIN4, ABHD14A-ACY1, EIF1, RPL36, MYEOV, C5orf46, TMEM219, C12orf57, NUPR1, TNS4, BBC3, RPL7A, ETHE1, RPS6,
CSNK2B, C11orf68, LSM2, APOBEC3B, GRN, MAFF, RPS27L, EI24, LCE1B, MXD4, PLK3, CSRP1, CYGB, RSL24D1, AGTRAP, ZNF593, SLC33A2, PADI4, RPL10A, DDOST, NENF, SACK1H, RAD51C, RPSA, NOP53,
TMSB10, IDH2, ETV4, CPNE1, RPS17, TRPT1, CRYAB, EEF1A1, COX4I1, IGFBP7, VAMP5, FXYD2, PLEKHF1, RPS13, PEX39, FIS1, PRDX5, RPL31, EIF3D, TMEM160, RPL39L, URGCP-MRPS24, CYFIP2, VPS28, PMEPA1,
RPS23, PGLS, FUOM, AEN, RPL32, SEC14L2, RNASEH2C, CMBL, RPL34, TMEM229B, VSTM1, RPL4, HIGD2A, RPL26, GRINA, AHCY, TGFB1I1, PARD6G, CREB5, IL11, OST4, TSTD1, CDT1, CYSRT1, MICALL1,
INPP5D, RABGGTA, CCNO, RRAS, RABAC1, TMEM54, RPL35A, SLC25A6, DNPH1, APLP1, RBFA, COX5B, CRYBG2, ARRDC1, KCNF1, PRR9, ACTR1B, EGFL7, CCDC3, NAXE, CDC42EP1, GSTO1, GAL3ST4, NME2, AREG,
UCP2, GSTK1, RNF103-CHMP3, BEX2, HLA-B, RPL22, PQBP1, DPYSL4, RPS28, MIEN1, TNIP1, PDLIM4, SLC52A1, SERINC2, GRHL3, NFKBIL1, SLC25A37, PHC2, SHARPIN, SH3BGRL3, NDUFB11, COX7A2L, SPHK1, JUND, WBP1,
GLI4, NOB1, GFER, ZNF90, GOLT1A, RPS15A, CRTAP, CCL3L1, RUNX2, FLYWCH1, SNX5, GLRX, DNLZ, TXN2, METRN, APOBEC3C, SULF2, DGAT1, TPGS1, RPL41, COQ8A, MYH16, CNFN, GAMT, SLAMF9,
MIF4GD, LBX2, PRAF2, RPL7, GAST, TRPM2, RPL12, RPL14, NLE1, CHPF, VPS25, ECSIT, TP53, CD163L1, MFGE8, DPP7, MICOS13, PLLP, DNAJB2, CSTB, KLK5, EXOSC4, IL32, PEX16, MPG,
NPM3, RPAIN, ISCU, SPNS1, CLMB, DHRS11, NPDC1, RPS27, TEX264, OXA1L, NUDT22, MSRB2, RPUSD3, BLVRB, HHATL, RPS8, ORAI3, COX5A, RNASEK, LRRC8A, GALE, EFEMP2, SELENOW, SAT2, CCDC63,
FAM89B, RPP21, TNFRSF14, PLCD3, TSPAN5, AKR1A1, WIPF1, THEM6, NDUFB4, LAMB3, XDH, COPE, GCAT, SLC25A5, MS4A15, RPL30, PDE6G, HSPA8, CDIP1, PRNP, RFTN1, ZNF358, CIAO2B, YDJC, RGL2,
SCRN2, CST5, SPANXA1, TRAPPC6A, ESRRA, NATD1, MVB12A, RRAD, CTNNBIP1, SPAG7, DNAJC4, GAA, WDR13, KRT15, RELB, MYL12B, DDB2, PSMD4, SYCE1L, DUSP3, TMEM107, MCRIP1, FAM3A, EPS8L2, ABCB9,
ZNRD2, AKR7A2, PIDD1, WDR45, HINT1, S100A10, TRAF4, BAG1, MRPL15, FAM120C, CTF1, TRAF1, EFNB1, PSTPIP2, RNPEPL1, RPS27A, POMGNT1, AGBL5, MYL9, TOR2A, COLEC11, C1orf50, FTL, DOK7, PTPRN,
YPEL3, CATSPER1, YBEY, SLC12A5, LHPP, MARCO, FES, HLA-C, METTL1, C1S, SMAGP, SURF1, ACTA2, TBL3, GSN, COX14, ARID5A, RBMS2, NACA, MRPL53, C6orf15, GALK1, RPL6, VPS51, COPRS,
ETV5, FAM177A1, FAM234A, TSLIG3C, THTPA, PNKD, NFKBIE, ARHGAP1, ITGAX, TNFRSF10B, CUTA, CAPN6, ARSA, CACNA2D4, C11orf71, CAMK2N2, GPR153, KLHL26, NBEAL1, RAB24, PMM1, KANK3, SLC75A1, TGFA, AP3B2,
SLAMF7, YIF1A, SGF29, TRAPPC2L, ZDHHC24, KIFC3, OLFM1, NCF2, DYNLRB1, VGF, SMPD3, YBX3, RDM1, NTPCR, SYPL1, CAMK1, MPST, BTG2, GRHPR, GSDMD, PDGFC, FAT3, TMEM223, MMP23B, AIMP2,
UBE2QL1, CHCHD5, TADA3, ATP5F1D, BCL7C, LAPTM5, UBE2Z, CLTA, FLYWCH2, CASP4

Decreased expression (465):
DHRS2 PIF1 SCD CDC20 JPT1 HSPA1A TFDP1 SERPINH1 CHD4 DNAJA1 HNRNPA2B1 TUBB4B BIRC5 TMSB4X TACC3 HDGF CDKN3 DNAJC5 KRT10 HNRNPAB RBM3 MCM3 MAGED1 SRSF2 DNAJB1
SFPQ PTMA PSRC1 EBNA1BP2 XRCC6 TPM1 DDIT4 HNRNPD UBE2C EWSR1 PSMD8 NOP56 TBCD SIVA1 AURKA VPS72 FUS TPI1 RRM2 CCT7 TPX2 CYCS PLK1 YBX1 FASN
POLR2F ARL6IP1 SREBF1 RRP36 PRPF19 KPNB1 MTCH1 MRPS34 CENPF TRA2B CXCL14 RBM14-RBM4 COTL1 CDCA8 DTYMK DEF8 JTB EIF5 SF3B3 NDUFAF8 ILF3 ELAVL1 KTN1 SUN2 LDHA
BMP4 SRSF3 PIKFYVE HJURP PLCXD1 FADS2 ACO1 TUBB XPO1 EIF3C KIF2C CCNB2 KIFC1 AP1M2 ZNF749 ENO1 VCP DHX15 UBE2S PRAME USP5 SNRPC KIF20A CCNB1 DNMT1
ECHS1 RBM10 CDCA2 THY1 HSP90AA1 POLR2L PDXK CALM2 AHSA1 SRSF7 NUDC EIF3B DYNLL2 TROAP ILF2 CDCA3 HNRNPDL SMARCA4 PGK1 CCDC167 PRDX1 ITGAE PGRMC1 ERG28 PDZD2
SPAG5 PTOV1 BUB1B KIF18B LMBR1 CSE1L MCM5 CHKA HSPE1 DYNLL1 YWHAZ CCDC12 NUP62 UBAP2L EIF5AL1 CENPM COX20 SET SNRPG PLIN3 CRELD2 DHCR7 USP39 UBL4A SLC25A21
KIF22 MCM7 MAPK12 OAZ1 SNRPB SAPCD2 SRP14 POLR2J PSME3 SLC12A7 TOMM40 HSD17B4 SRRT GNB1 HNRNPM CSDE1 HNRNPF TUBA1C SDF2L1 FAM168B TCP1 NCAPD2 ANKRD11 SEPHS1 CNDP2
YWHAQ MKI67 ANP32B SSRP1 MAZ DNAJC9 ACTR2 WDR46 GIPC1 CBX2 PFN1 CALM1 YWHAE EGLN2 CAPN2 ANP32A TUBB6 HSPA5 GLRX5 CBX1 POLR3K HNRNPU MYH9 MAT2A CCNA2
NDUFB10 PKM RHOBTB3 BMS1 KIF4A MYL6 TARDBP NUP188 RRBP1 RNPS1 KRT18 SRFBP1 NHP2 GADD45B AFG3L2 CDC42BPA PRC1 CCT5 HMGCS1 PSMA7 TTC38 DLGAP5 CLIC4 SACK1D NCOR1
PTBP1 CSNK2A2 MN1 DHX9 RANGAP1 MRFAP1 LMNB2 MAGEA3 SPATA33 GTSE1 U2AF2 SF1 UBTF IMMP1L MED6 TNRC6B TUBA3C TMED9 HACD3 UBE2J2 PHF23 LPIN1 CBX3 MSMO1 HSP90B1
MVD SNRPN SAFB HCFC1 CDC25B PSMC3 CANT1 LONP1 PHF19 YY1 JPT2 PRPF8 MRPL20 ZCCHC3 NUP160 EEF1A2 MCM6 SRSF4 GPATCH4 RBM39 SKA2 GPX8 MAGEA1 NEK6 TRMU
KPNA2 PFDN1 RANBP1 SNRNP70 MID1IP1 NELFCD WNT6 HSP90AB1 PRR11 CHAC1 CKAP5 TUBD1 PALM3 MRGBP ZNHIT1 UBE2L3 RRP1B SEPTIN7 PPP1R10 SYNCRIP BCCIP ASMTL UBA1 SMIM10L1 CDC25C
AJUBA TNFRSF1A FTSJ3 HDAC1 LRRC37B SAR1A RNF26 FKBP4 ITGB1BP1 GLO1 GET4 TIMM8B HNRNPH2 MORF4L1 REPIN1 PRKCA NUCKS1 KIF23 MELK UQCC3 TMEM225B PSMD2 TIMM13 NUP98 ANAPC15
NOL12 DENR LMNA TOP2A KNOP1 IRS1 ETF1 EZR DAG1 MESD ARF1 EIF4G2 TENT5B PTGES3 RPL22L1 CREB3L1 KIF5B LSM10 RAB34 CLTC PMPCA SRSF9 CACYBP TSLIG3A NCLN
TXNDC5 MAPK1IP1L NR3C1 CENPA ATF6 FEN1 RNF216 EDN2 MAEA PPP4C CNOT1 JADE1 UBE2D2 SRSF1 ANKRD52 ATF5 ABCF1 PCMT1 RNASE12 WBP11 POLR3H MAP3K20 ARID1A MAGEA12 C1orf35
PSMD1 CCDC85C YWHAH ARF3 ATAD3B HSPA9 WFS1 WDR33 ID1 ACVR1B EPB41L2 GNB1L ADNP IWS1 ATP6V0C CKAP2L LAPTM4B UBA5 ARMCX2 RFT1 PHF13 HSPB1 ARHGAP11A CCDC137 KCMF1
VAPA MXD3 PEA15 SUMO2 FDFT1 HNRNPK ATP5PF HNRNPH3 TAF9 GNAS FZD2 HNRNPA0 KIF11 FASTKD4 SH3D19 PSMD7 SMG9 JMJD6 CNOT7 UBE2M TNS3 USP7 TANK FJX1 C19orf25
LMNB1 DKC1 ARL6IP5 TIA1 ANAPC7 EXOSC2 EID1 USP14 MORF4L2 UQCRH TRA2A SS18L2 PRELID1 TMEM14B HNRNPUL1 CYB5B STMN1 HDGFL2 DDX56 KDELR2 LUC7L3 TOR1B TIMM44 PRPF31 KAT5
MYDGF TMEM200C PGAM4 MAP7D1 STIP1 RAN RAB7A ZFR CD81 KNSTRN HNRNPR BUB1 MAGEF1 RUVBL2 DBN1

Gene list: AD-18-XC14_10uM
Dose=10uM, 10-Deazaaminopterin, Folate Antagonists targeting FOLR1 (Novartis, 100516)
Link: https://pubchem.ncbi.nlm.nih.gov/compound/100516
